# Canagliflozin (hemihydrate)_HEC-1-A

Organism: Homo sapiens
Source: Harmonizome dataset Tahoe Therapeutics Tahoe 100M Perturbation Atlas
Set type: drug perturbation
Association: gene-drug perturbation associations by differential expression of gene following drug perturbation
Measurement: gene expression by RNA-seq

Canagliflozin (hemihydrate) perturbation in HEC-1-A cell line (Tahoe Therapeutics)

Increased expression (100):
HSP90AA1, HSP90AB1, FTH1, ENO1, B2M, TOP2A, SET, VMP1, ANP32B, DDIT4, APLP2, PPP1R15A, SCD, ZFP36L1, NFKBIA, MT2A, PKM, SYNE2, TNFAIP2, P4HA1, MYH9, NUP58, CTNNB1, GBE1, IMMP2L,
MACROD2, TPM3, HMGB2, NPM1, TMBIM6, AXL, TNIP1, RPS12, BIRC3, DNAJC5, DSTN, UACA, SRRM2, RPS7, FOSL1, TMF1, PTP4A2, SMC4, HDGF, SNX3, APOLD1, SKAP2, PTMA, YWHAG, RPS2,
KIF5B, PTPN12, LRBA, NFAT5, RPL3, MKI67, SIPA1L3, UBA6, S100A6, ATRX, SPTBN1, ANXA3, EEF2, WEE1, GPRC5A, KMT2E, RNASEH2A, ZNF148, KTN1, ITPR3, RAD51B, DHRS3, BCL9L, CDK19, CYP51A1,
PNISR, FLNA, HLTF, SRSF5, EIF3A, SMARCC2, CBX3, RBMS3, RABGEF1, CLDN4, LAMB3, CD46, PSD3, HNRNPU, NT5C3A, MCL1, DIAPH3, GPBP1, KDM2A, SQSTM1, RPS3, PPP1R12A, CPVL, ELF3, SPOPL

Decreased expression (100):
GAPDH HSPA5 AHNAK ACTG1 HSP90B1 DCBLD2 TMSB10 HNRNPA2B1 UBE2E2 ANKRD10 RPL35A ASPH CANX ITGB8 ACTN4 GNB1 DDX5 TPT1 CCND1 CTNNA1 IGFBP3 EIF4A2 OSBPL10 IARS1 H1-0
RPL19 SVIL RPS24 WWC1 EMP1 LOC112694756 NF1 CMSS1 KRT7 CD2AP EIF1 PUM2 AP2B1 RPL34 FBXL2 TUBB SMURF2 DLC1 UBC HNRNPH1 DDX17 MAP4 PLEKHB2 EWSR1 S100A10
ITGB1 KDM3A LMAN1 TMSB4X EXT1 AGAP1 DYRK1A NAP1L4 TJP1 UBR5 PGK1 ARHGEF10 TBC1D22A PPP2CA PDIA5 HMGA2 RPL4 RPL8 ANKRD11 ECT2 RPL38 FIGN HMGB1 DSG2 LARP4B
PTK2 CALM3 LRCH3 SCLT1 RPL32 CCDC138 SLC20A2 COPB2 TBL1XR1 USP9X LRRFIP1 GOLGB1 RPS11 SEC24D OGA ANKLE2 CLINT1 FUS SRSF1 PLCB4 COMMD10 IGF2BP2 TAOK1 DEK PCSK5
